Organism: Homo sapiens
Source: BioGRID ORCS
Library: Human Kinase Domain-Focused CRISPR Knockout Library (CRISPRn, knockout, Cas9)
Format: Pool, negative selection
Genes scored: 479
Analysis: Log2 Fold Change (L2FC)
Hit criterion: Score.1 (CRISPR Score (CS)) < -1.5
Study: Tarumoto Y (2018), PMID 29526696

Hits (34):
- AURKA (aurora kinase A): CRISPR Score (CS) -7.4
- CHEK1 (checkpoint kinase 1): CRISPR Score (CS) -6.97
- AURKB (aurora kinase B): CRISPR Score (CS) -6.32
- CDK7 (cyclin dependent kinase 7): CRISPR Score (CS) -6.12
- BUB1B (BUB1 mitotic checkpoint serine/threonine kinase B): CRISPR Score (CS) -5.48
- ATR (ATR checkpoint kinase): CRISPR Score (CS) -5.06
- PLK1 (polo like kinase 1): CRISPR Score (CS) -5
- CDK1 (cyclin dependent kinase 1): CRISPR Score (CS) -4.93
- MTOR (mechanistic target of rapamycin kinase): CRISPR Score (CS) -4.86
- PTK2 (protein tyrosine kinase 2): CRISPR Score (CS) -4.8
- PRP4K (pre-mRNA processing factor kinase PRP4K): CRISPR Score (CS) -4.47
- CDK11B (cyclin dependent kinase 11B): CRISPR Score (CS) -4.46
- VRK1 (VRK serine/threonine kinase 1): CRISPR Score (CS) -4.08
- TTK (TTK protein kinase): CRISPR Score (CS) -3.98
- WEE1 (WEE1 G2 checkpoint kinase): CRISPR Score (CS) -3.77
- TRRAP (transformation/transcription domain associated protein): CRISPR Score (CS) -3.72
- CDC7 (cell division cycle 7): CRISPR Score (CS) -3.67
- CDK9 (cyclin dependent kinase 9): CRISPR Score (CS) -3.49
- PKMYT1 (protein kinase, membrane associated tyrosine/threonine 1): CRISPR Score (CS) -3.46
- PLK4 (polo like kinase 4): CRISPR Score (CS) -3.32
- RIOK1 (RIO kinase 1): CRISPR Score (CS) -3.18
- CSNK1A1 (casein kinase 1 alpha 1): CRISPR Score (CS) -3.01
- STK11 (serine/threonine kinase 11): CRISPR Score (CS) -2.72
- ILK (integrin linked kinase): CRISPR Score (CS) -2.43
- PIK3R4 (phosphoinositide-3-kinase regulatory subunit 4): CRISPR Score (CS) -2.34
- CDK12 (cyclin dependent kinase 12): CRISPR Score (CS) -2.31
- RIOK2 (RIO kinase 2): CRISPR Score (CS) -2.23
- WNK1 (WNK lysine deficient protein kinase 1): CRISPR Score (CS) -2.2
- NEK1 (NIMA related kinase 1): CRISPR Score (CS) -2.2
- PKN2 (protein kinase N2): CRISPR Score (CS) -2.04
- FGFR1 (fibroblast growth factor receptor 1): CRISPR Score (CS) -1.91
- CIT (citron rho-interacting serine/threonine kinase): CRISPR Score (CS) -1.9
- SMG1 (SMG1 nonsense mediated mRNA decay associated PI3K related kinase): CRISPR Score (CS) -1.7
- PAK2 (p21 (RAC1) activated kinase 2): CRISPR Score (CS) -1.66

Screen: Cell-essential genes from a targeted transcription factor screen in SNU-423
this is not a genome-wide screen; the authors screened a targeted kinase domain library in AML versus non-AML cells
Cells: SNU-423 (Hepatoma Cell Line)
Setup: Timecourse, 12 Doublings
Phenotype: cell proliferation
